Organism: Homo sapiens
Source: Enrichr library Sciplex Drug Perturbation Signatures 2025
Set type: genes differentially expressed after treatment with a drug or compound
Resource: https://jaspar.elixir.no/

Up-regulated or higher (498):
POC5, GATAD2A, QTMAN, MRPS35, NCAPG2, ACYP2, BRIP1, AGAP1, NFATC2IP, KDELR1, DEK, KEAP1, MED15, RPS18, MTCH2, RTN3, ATM, VPS13D, TNPO3, HS2ST1, MOCOS, TBCD, BAHD1, NT5C3A, CLIP1,
LAMP2, ZEB2, CNOT4, FBXO42, RHCE, ST7L, NR2C2, HBE1, KDM4C, ABHD5, VKORC1L1, DDX56, EIF3A, GAB3, CREB5, MYH10, FOXN2, FNIP2, ATP13A3, SLC3A2, TYW1B, TBC1D8, RPL32, AGPAT4, LUC7L,
RPLP1, TARS1, SMG6, GALNT5, NNT, MUSK, CLASP1, SNX8, NEBL, STK24, SCFD2, MYCBP2, FOXO3, STAM, SLC38A6, MPZ, UBE2D3, CLTCL1, TNFAIP8, UBR3, COX6A1, HNRNPR, DCUN1D4, TMEM164, UVRAG,
UBTF, MYO16, CAMKMT, CFAP161, UBE3D, MND1, HBG1, VRK3, MGST3, PRIM2, SND1, WIPF2, SCAND3, HIP1, DHX9, FBXL17, ST3GAL2, IQCB1, PTH2R, TFR2, ATF5, ERMAP, PKP4, MTHFD1L, TUSC3,
UTP14A, PPIB, AHCYL2, MYB, ATP5F1A, RNF10, ATAD2, BST2, TPGS2, CUL5, CDKN1C, NUSAP1, WDFY3, CTNNA1, BRWD1, UBE2L3, XPOT, RPL30, RPL8, VAC14, NPRL3, CR1L, MYO19, MAML2, HM13,
RPL13A, MAP1B, AK3, SLCO2B1, CDC73, KCNT2, ECE1, AGAP3, UNC13D, OGA, FANCI, ZFPM2, NBAS, DLG1, NOL10, PABPC1, RPN2, ARID2, MAP4K3, UBR1, CLSPN, NCAPG, HNRNPM, APLP2, FAR1,
DIDO1, RPS12, TBL1X, AK1, UIMC1, DMXL1, ATF4, SDCCAG8, CPPED1, SSH2, NDUFS1, UBE2E3, PARD3B, ITFG1, TAF15, COP1, ATP2C1, BCAP29, ASCC2, EYA3, CDC42BPA, ARHGAP35, ATP2B1, UQCRH, RFWD3,
CAPZB, MSH2, DCAF16, EEF1D, FBXW11, TMEM41A, RACK1, CREBBP, MAN1A1, CD81, ABCC1, DCBLD2, EFCAB10, TMEM131L, SENP6, TRAPPC12, MPG, PNKD, BAZ1A, XRCC2, LATS1, NPL, LMNA, HLTF, TMEM135,
ZNF714, ANO10, GPHN, SRPK1, RUNX1, ZCCHC7, LTBP1, PPP6R3, RPTOR, CRADD, RELN, EIF4B, ZBTB35, CA8, CCT2, ARB2A, PIK3C2A, GGNBP2, STX3, RTN4, WARS1, TRIM27, ZNF100, VPS13B, ZNF789,
BICD1, PLA2G12A, GAR1, SIRT2, MRTFA, MANBA, RPL15, FYCO1, POLA1, CSTPP1, ABO, VWDE, RNF145, DNMT1, LARP1, PPP2R1B, DIS3L2, AGO3, PDLIM5, ASPH, PWWP2A, DROSHA, FLOT2, POU6F2, SFXN1,
SNRNP70, KLHL22, DNA2, GALNT10, ATAD5, SPRED2, RPS24, TMEM181, MACC1, NUFIP2, CNST, ST8SIA6, RAB8B, WDR4, CHCHD3, ZNF273, NSMCE2, COPA, FLNA, ANP32B, ATP1B3, HELZ, MXI1, ZNF609, H2BC11,
HP1BP3, SEC61A1, PIP5K1B, ZFAND3, PITX1, CELF2, PHYKPL, MAD1L1, MIGA2, DOCK2, ARHGAP24, ZNF431, TAOK3, ACSL4, SLC39A11, KEL, XKR3, RHD, PCSK7, TAF1D, LRBA, ASAP1, LRPPRC, BCCIP, RABGAP1L,
IARS2, IL16, EEF2, CDH12, SEPTIN6, NETO2, OSBPL6, GTF2IRD1, GLCE, COA1, PFKP, GDF15, GPR137, HACD3, CLASP2, VPS41, ERC1, RIOK3, UBE2D2, UBE3C, KMT2C, XPO1, PLEC, CALU, CDK5RAP2,
PAXIP1, CCDC32, SUSD1, DDX49, ABCB10, RPS17, SPTA1, RPS8, SMAD2, SIK2, WNK1, HYOU1, PLOD1, SPTB, GRB2, RPL28, FANCA, MTOR, MED13, NUP62, CALN1, ABHD2, RREB1, TRIM33, BLVRB,
DNAJC7, DIAPH3, ABHD18, RPL37, ZDHHC14, ABL1, SLC25A21, COX4I1, FAM184A, NOP58, CLCN3, NUP214, RPL3, NUMB, NECTIN2, PRRC2B, THRAP3, MTDH, P4HB, TULP4, LIMA1, EIF2B3, PDS5A, TANGO2, SLC30A5,
STIM1, DNAH14, MCFD2, DYRK1A, POLR2A, RPS6KA3, TSPAN5, ZNF638, BSG, KCNH2, RPS3, PDXK, PCBD2, RPSA, FAM135A, ODR4, RPL29, MYSM1, COLGALT1, MSH6, PPM1E, NOC2L, SFTPA2, RPS21, DENND1A,
NSUN6, SLC25A16, CHAF1A, SLC38A5, SFMBT2, DGCR8, FGD6, BCR, RAD51B, SMC6, RBL1, NR6A1, LNPEP, KIF21A, VTA1, TMCO1, ZRANB2, ARIH2, ASH2L, WRN, CPQ, PIAS1, E2F7, GMPR, LRP10,
NDUFAF6, FAF1, CTSB, CYSTM1, SCMH1, NFAT5, USP24, MFGE8, THOC1, PRKRIP1, TLK1, TNFRSF1B, SMCHD1, ACVR1, SLMAP, DCLRE1C, WDHD1, TEAD1, B3GALNT2, ZZZ3, CLTC, MAP2K1, GSE1, PPM1F, SLC7A5,
RPLP2, FYN, TMEM245, STRIP2, CD63, PIP5K1A, RIPOR3, LIMD1, OLA1, ZNF33A, MRPL13, NOSTRIN, RBM15, MYO9B, SLTM, MKLN1, EFTUD2, LMAN1, ZNF195, IPO9, LARS1, PPM1H, DEPDC5, MIMS1, GABRG3,
RPL37A, MAP3K20, PI4KA, RPS19, KANSL1, GRIN2D, SSR4, ZFPM1, ZNFX1, FIRRM, CRPPA, NAPEPLD, ATP11A, TOP1, MAPK1, HIBCH, EYS, HBG2, ASCC1, APTX, VMP1, PPM1B, TMBIM6

Down-regulated or lower (499):
ABCB7, ABCB8, ABL2, ACACA, ACOD1, ACSS2, ACTN4, ADAMTS14, ADAMTS3, ADD3, ADGRB3, ADGRV1, AFG2A, AIG1, AKAP9, ALG13, AMBRA1, AMFR, AMPD3, ANGPT1, ANK1, ANK3, ANKRD12, ANKRD17, ANKRD27,
ANTXR2, AP1G1, AP3B1, AP3D1, APPBP2, ARHGAP15, ARHGAP18, ARHGAP21, ARHGAP6, ARHGEF12, ARID1A, ARID3A, ARID4A, ARL15, ARMC8, ASPM, ATAD2B, ATG13, ATP2A3, ATRX, ATXN7L1, AUH, BACH2, BBX, BCAS3,
BCL2L1, BCOR, BICRAL, BMPR1A, BNIP3L, BPTF, BRAF, BRD4, BSDC1, CADM2, CASS4, CATSPERB, CAVIN1, CCDC57, CCDC88A, CCND3, CCNI, CCNY, CD44, CDC25C, CDK19, CDKAL1, CEP350, CEP85L, CFAP299,
CFH, CHCHD2, CHCHD6, CHD1, CHD4, CKAP5, CMBL, CMC4, CMIP, CNKSR3, CNTNAP2, COA7, COCH, COG5, COPB1, CPED1, CSNK1A1, CTDSPL2, CTSH, CXXC5, DAPK1, DCAF7, DCHS2, DDX10, DDX17,
DDX39B, DDX5, DFFA, DIAPH1, DIP2A, DLGAP4, DLK1, DNAJB6, DNASE1, DNM2, DNMT3B, DOCK11, DPEP2, DPP8, DRC8, DYNC1H1, DYNC1LI2, DYNC2I1, ECI1, ECPAS, EGLN1, EIF4G2, EIF4G3, ELMOD3, ELOF1,
ELOVL5, EMC8, EML4, ENO1, EPAS1, EPC2, EPS15, ERBIN, ERI1, ESRRB, ETV1, ETV6, EXOC4, EXOC6, EXPH5, EXT1, EZR, FAM13A, FAM13B, FBH1, FBXL13, FBXL18, FBXL2, FBXL20, FBXO17,
FBXW7, FCGR2A, FCHSD2, FDFT1, FDPS, FGF13, FHIT, FLT1, FNBP1, FNBP4, FOXJ3, FOXK1, FOXK2, FRS2, FRYL, FXR1, GAB2, GALNTL6, GAN, GAPDH, GATAD2B, GBE1, GCC2, GIGYF2, GLUL,
GNAQ, GNGT1, GON4L, GSTCD, H1-10, H4C8, HBP1, HCFC1, HDAC8, HDLBP, HIBADH, HLCS, HNRNPUL1, HOOK3, HS3ST3A1, HSP90AA1, HSP90AB1, HSP90B1, ICE1, IDI1, IGF2BP1, IGF2BP2, IGF2BP3, IKZF1, IMMP2L,
INTS3, INTS4, INTS6, INTS8, IP6K1, IQGAP1, IQGAP2, IREB2, ITPRIP, JAK1, JARID2, KAT6A, KBTBD2, KCTD20, KDM2A, KDM4B, KDM5B, KDM6A, KIAA1958, KIF13A, KIF14, KIF1B, KIF20B, KIF2A, KLHDC10,
KLHL24, KLHL8, KMT2E, KNL1, KPNB1, KRT8, L2HGDH, LAPTM4B, LARS2, LDHA, LDLR, LDLRAD3, LIN52, LONP1, LPIN1, LRRC8B, LTBP4, LYN, MACF1, MACO1, MAP4K4, MARCHF3, MARK4, MBNL1, MBTD1,
MCM9, MDN1, MED13L, MED14, MEF2C, MEIOB, METTL2A, MKI67, MLXIP, MMAB, MOB3B, MPC1, MSI2, MSMO1, MSN, MTFR1, MTRFR, MVD, MYLIP, MZT2B, NAP1L4, NBR1, NCAM2, NCAPD2, NCK1,
NCOA3, NCOA4, NFIA, NFYC, NLK, NLN, NMU, NOP2, NPHP4, NPM1, NQO2, NRDC, NRF1, NUBPL, NUCB1, NUCKS1, NUP107, OSBPL9, OTUD4, P4HA1, PA2G4, PAIP2, PAN3, PCED1B, PCM1,
PCMTD1, PDE4DIP, PDIA3, PDIA6, PDPK1, PDXDC1, PFKL, PHF21A, PHF3, PHTF2, PIBF1, PIGU, PIK3CA, PIK3CB, PKM, PLCL1, PLIN4, POLR1A, POLR1B, POM121C, PPP1R12A, PPP1R9B, PPP2R2A, PPP3CA, PPP6R2,
PRKCA, PRKCB, PRKCSH, PRKDC, PRKX, PRMT3, PRPF38B, PRPF40A, PRR16, PRRC2C, PSMD1, PSMD5, PSME4, PTBP3, PTGER3, PTK2, PTP4A2, PTPRS, PUM1, R3HDM2, RAB11FIP1, RAB28, RAB31, RAB33B, RAB9A,
RABEPK, RALGAPA1, RAPGEF2, RB1CC1, RBM19, RBM39, RBM6, RC3H1, RCSD1, RHAG, RHBDD2, RHEB, RHOH, RIC8B, RICTOR, RNF213, RNF24, RNF34, RPL27A, RPS6KA5, RSBN1L, RSF1, RSRC1, RYR1, SAMD4A,
SAMSN1, SAV1, SBF2, SBNO1, SCAP, SCD, SCG3, SCLT1, SCN9A, SEMA3A, SEMA4B, SENP7, SERPINB9, SETD2, SGMS1, SH3D19, SIL1, SLC25A37, SLC29A2, SLC2A3, SLC5A3, SLC6A6, SMARCA4, SMARCC1, SMARCC2,
SMG1, SMIM14, SMYD3, SNX5, SNX9, SORCS1, SORT1, SOS1, SOS2, SPG11, SPTBN1, SQLE, SRPK2, SRRM1, SRRM2, SSBP2, SSBP3, ST6GAL1, STAT5A, STAT5B, STXBP5, SUMF2, SYMPK, TAB2, TAC4,
TAF4, TALDO1, TANGO6, TAOK1, TBL1XR1, TET1, TFDP2, TGFBR3, THADA, TMC6, TMEM168, TMEM41B, TMEM50A, TNKS, TNRC18, TNRC6B, TOMM20, TOP2A, TPI1, TPST2, TRAPPC8, TRIM24, TRIP11, TRPC4AP, TSC22D2,
TSLIG1, TTC28, TTC7B, TUBB, UBAC1, UBE2Z, UBE4A, UBE4B, UBN1, UBP1, UBR5, UFD1, USO1, USP32, USP34, USP42, USP6NL, USP9X, UTP6, UTRN, VAPA, VCL, VEZT, VIM, VIRMA,
VPS72, WAC, WASF2, WDFY2, WSB1, WT1, XPC, XPO5, YEATS2, YES1, YWHAE, YWHAG, YWHAQ, ZBTB11, ZBTB20, ZC3H12C, ZFAND6, ZMYND8, ZNF277, ZNF281, ZNF621, ZNF655, ZNF804B, ZNRF1

Gene list: K562 GANDOTINIB 10UM 24H
